Organism: Homo sapiens
Source: Harmonizome dataset Carcinogenome Chemical Perturbation Carcinogenicity Signatures
Set type: small molecule perturbation
Association: gene-small molecule perturbation associations by differential expression of gene following small molecule perturbation
Measurement: gene expression by L1000 assay

Increased expression (26):
BAX RFX5 ZW10 CXCR4 MAP2K5 SLC39A7 ARB2A LMNB1 RCC1 INPP4B FLT3 HNRNPA0 NKAPD1 CRTC3 PABPC3 APH1A PACSIN3 HADHA GATAD2A GATC HIRA ATP5F1A PHF10 SRSF8 EXT2
EIF2D

Decreased expression (28):
MT2A, RPA3, MT1X, BBOF1, ATP6V1D, CSRP2, STAT1, IRF9, CD24, UCHL3, BLVRB, EMC3, PDLIM1, ABCA6, PLD2, CYP4F11, VTI1B, ALS2CL, CYP4F2, MPHOSPH6, CYP4F3, RBX1, RND3, PSMB6, MBOAT2,
VAT1, COXFA4, ISG15

Set: CRCGN015_MCF10A_48H:I06
monoethylhexylphthalate 11.22 um perturbation at 48 h in MCF10A (Carcinogenome)
